Organism: Homo sapiens
Source: Enrichr library LINCS L1000 Chem Pert
Set type: genes differentially expressed after treatment with a drug or compound
Resource: https://clue.io/

Up-regulated or higher (55):
- LDLR (low density lipoprotein receptor)
- ZNF331 (zinc finger protein 331)
- H3-3B (H3.3 histone B)
- GDF15 (growth differentiation factor 15)
- ETS2 (ETS proto-oncogene 2, transcription factor)
- DDIT4 (DNA damage inducible transcript 4)
- DUSP6 (dual specificity phosphatase 6)
- CCND1 (cyclin D1)
- CAPN2 (calpain 2)
- LXN (latexin)
- S100A7 (S100 calcium binding protein A7)
- RAB4A (RAB4A, member RAS oncogene family)
- RIN2 (Ras and Rab interactor 2)
- PTK2 (protein tyrosine kinase 2)
- CRIM1 (cysteine rich transmembrane BMP regulator 1)
- MEIS1 (Meis homeobox 1)
- CKB (creatine kinase B)
- RPS4Y1 (ribosomal protein S4 Y-linked 1)
- ENC1 (ectodermal-neural cortex 1)
- SERPINB2 (serpin family B member 2)
- OAT (ornithine aminotransferase)
- TNNT1 (troponin T1, slow skeletal type)
- S100A9 (S100 calcium binding protein A9)
- CD44 (CD44 molecule (IN blood group))
- HOXB2 (homeobox B2)
- PHLDA2 (pleckstrin homology like domain family A member 2)
- S100A2 (S100 calcium binding protein A2)
- VEGFA (vascular endothelial growth factor A)
- RND3 (Rho family GTPase 3)
- DKK1 (dickkopf Wnt signaling pathway inhibitor 1)
- DUSP4 (dual specificity phosphatase 4)
- CD55 (CD55 molecule (Cromer blood group))
- ST6GALNAC5 (ST6 N-acetylgalactosaminide alpha-2,6-sialyltransferase 5)
- GSTM3 (glutathione S-transferase mu 3)
- CLIC3 (CLIC family member 3)
- SLC2A3 (solute carrier family 2 member 3)
- CD24 (CD24 molecule)
- PLK2 (polo like kinase 2)
- CFD (complement factor D)
- IER5 (immediate early response 5)
- DEFB1 (defensin beta 1)
- PIH1D1 (PIH1 domain containing 1)
- SCCPDH (saccharopine dehydrogenase (putative))
- AREG (amphiregulin)
- FOSL1 (FOS like 1, AP-1 transcription factor subunit)
- VCAN (versican)
- MIR22HG (MIR22 host gene)
- BEX1 (brain expressed X-linked 1)
- PHLDA1 (pleckstrin homology like domain family A member 1)
- ALDH1A3 (aldehyde dehydrogenase 1 family member A3)
- MAFF (MAF bZIP transcription factor F)
- SMAD3 (SMAD family member 3)
- CDC42EP3 (CDC42 effector protein 3)
- NRIP1 (nuclear receptor interacting protein 1)
- FADS1 (fatty acid desaturase 1)

Down-regulated or lower (26):
- ABAT (4-aminobutyrate aminotransferase)
- AGR2 (anterior gradient 2, protein disulphide isomerase family member)
- BACE2 (beta-secretase 2)
- C2CD5 (C2 calcium dependent domain containing 5)
- CADM1 (cell adhesion molecule 1)
- CANT1 (calcium activated nucleotidase 1)
- CD163 (CD163 molecule)
- COPS7A (COP9 signalosome subunit 7A)
- CXCL5 (C-X-C motif chemokine ligand 5)
- ELAVL1 (ELAV like RNA binding protein 1)
- ENPP2 (ectonucleotide pyrophosphatase/phosphodiesterase 2)
- FCGBP (Fc gamma binding protein)
- HEBP1 (heme binding protein 1)
- HLA-DPA1 (major histocompatibility complex, class II, DP alpha 1)
- HLA-DRA (major histocompatibility complex, class II, DR alpha)
- ID2 (inhibitor of DNA binding 2)
- ISOC1 (isochorismatase domain containing 1)
- ITM2A (integral membrane protein 2A)
- JCHAIN (joining chain of multimeric IgA and IgM)
- LMO4 (LIM domain only 4)
- PCDH9 (protocadherin 9)
- PLS1 (plastin 1)
- PTCH1 (patched 1)
- RGS1 (regulator of G protein signaling 1)
- SERPINA3 (serpin family A member 3)
- TSPAN8 (tetraspanin 8)

Set: LJP007 MCF7 24H-DCC-2036-0.37
